# CPC006 A549 6H-calpeptin-10.0

Organism: Homo sapiens
Source: Enrichr library LINCS L1000 Chem Pert
Set type: genes differentially expressed after treatment with a drug or compound
Resource: https://clue.io/

Up-regulated or higher (38):
ADCY3, ADCY9, ALOX5AP, APOC4, ASAP2, ASAP3, ASGR2, ATF4, ATP6V0E1, BIRC2, BRCA2, C11orf71, CALD1, CAPN9, CCDC59, CD3E, CHD3, CRYZ, CTSS, CUL4B, FAM182B, GBE1, GJD2, GTF2H3, HAX1,
HIGD1B, HK1, IL16, ITCH, ITGB3, KIFBP, NOTCH1, OXA1L, PRCP, PSORS1C2, SHB, TBC1D31, TFDP1

Down-regulated or lower (31):
- SPEN (spen family transcriptional repressor)
- DYNLL1 (dynein light chain LC8-type 1)
- ZNF10 (zinc finger protein 10)
- AQP1 (aquaporin 1 (Colton blood group))
- ETF1 (eukaryotic translation termination factor 1)
- ASS1 (argininosuccinate synthase 1)
- DCUN1D4 (defective in cullin neddylation 1 domain containing 4)
- XBP1 (X-box binding protein 1)
- CLCNKB (chloride voltage-gated channel Kb)
- AURKA (aurora kinase A)
- BICD2 (BICD cargo adaptor 2)
- EHD1 (EH domain containing 1)
- TIMM9 (translocase of inner mitochondrial membrane 9)
- GNPDA1 (glucosamine-6-phosphate deaminase 1)
- AOX1 (aldehyde oxidase 1)
- DKC1 (dyskerin pseudouridine synthase 1)
- CNMD (chondromodulin)
- GRID2 (glutamate ionotropic receptor delta type subunit 2)
- FAM120A (family with sequence similarity 120 member A)
- MELK (maternal embryonic leucine zipper kinase)
- SESN1 (sestrin 1)
- NR0B2 (nuclear receptor subfamily 0 group B member 2)
- ARHGAP35 (Rho GTPase activating protein 35)
- CLCN7 (Cl-/H+ antiporter 7)
- CYLD (CYLD lysine 63 deubiquitinase)
- ATP6V0C (ATPase H+ transporting V0 subunit c)
- HNRNPL (heterogeneous nuclear ribonucleoprotein L)
- HADHA (hydroxyacyl-CoA dehydrogenase trifunctional multienzyme complex subunit alpha)
- FGFR2 (fibroblast growth factor receptor 2)
- BSPRY (B-box and SPRY domain containing)
- GOLGA2 (golgin A2)
